CPC016 MCF7 6H-chloroxine-10.0
Homo sapiens, Enrichr library LINCS L1000 Chem Pert

Set type: genes differentially expressed after treatment with a drug or compound
Resource: https://clue.io/

Up-regulated or higher (56):
- AAK1 (AP2 associated kinase 1)
- ADH5 (alcohol dehydrogenase 5 (class III), chi polypeptide)
- ALDOB (aldolase, fructose-bisphosphate B)
- ANXA11 (annexin A11)
- APBB2 (amyloid beta precursor protein binding family B member 2)
- ASRGL1 (asparaginase and isoaspartyl peptidase 1)
- ATAD2 (ATPase family AAA domain containing 2)
- BCAT2 (branched chain amino acid transaminase 2)
- BIN1 (bridging integrator 1)
- BNC2 (basonuclin zinc finger protein 2)
- BTF3P11 (basic transcription factor 3 pseudogene 11)
- C14orf93 (chromosome 14 open reading frame 93)
- CA4 (carbonic anhydrase 4)
- CASKIN2 (CASK interacting protein 2)
- CBLB (Cbl proto-oncogene B)
- CCL18 (C-C motif chemokine ligand 18)
- CCL25 (C-C motif chemokine ligand 25)
- CD209 (CD209 molecule)
- CD3E (CD3 epsilon subunit of T-cell receptor complex)
- CDHR1 (cadherin related family member 1)
- CLCNKB (chloride voltage-gated channel Kb)
- CLN3 (CLN3 lysosomal/endosomal transmembrane protein, battenin)
- CORO1A (coronin 1A)
- CPNE6 (copine 6)
- CRTC3 (CREB regulated transcription coactivator 3)
- CRY2 (cryptochrome circadian regulator 2)
- CYSLTR2 (cysteinyl leukotriene receptor 2)
- DAP (death associated protein)
- DCAF11 (DDB1 and CUL4 associated factor 11)
- DICER1 (dicer 1, ribonuclease III)
- DNTTIP2 (deoxynucleotidyltransferase terminal interacting protein 2)
- DTL (denticleless E3 ubiquitin protein ligase adapter)
- EIF4B (eukaryotic translation initiation factor 4B)
- ELAVL4 (ELAV like RNA binding protein 4)
- ERLIN1 (ER lipid raft associated 1)
- FLJ42627 (uncharacterized LOC645644)
- GBP2 (guanylate binding protein 2)
- HADHA (hydroxyacyl-CoA dehydrogenase trifunctional multienzyme complex subunit alpha)
- HDAC6 (histone deacetylase 6)
- HSPH1 (heat shock protein family H (Hsp110) member 1)
- IGHM (immunoglobulin heavy constant mu)
- ITGB2 (integrin subunit beta 2)
- LOXL1 (lysyl oxidase like 1)
- NOC2L (NOC2 like nucleolar associated transcriptional repressor)
- PRY (PTPN13 like Y-linked)
- PSMF1 (proteasome inhibitor subunit 1)
- PTK2B (protein tyrosine kinase 2 beta)
- RITA1 (RBPJ interacting and tubulin associated 1)
- RPAP1 (RNA polymerase II associated protein 1)
- SLC27A3 (solute carrier family 27 member 3)
- SNCA (synuclein alpha)
- SYNGR3 (synaptogyrin 3)
- TAFAZZIN (tafazzin, phospholipid-lysophospholipid transacylase)
- TMEM258 (transmembrane protein 258)
- TRIM13 (tripartite motif containing 13)
- USP14 (ubiquitin specific peptidase 14)

Down-regulated or lower (21):
AGPAT1 APAF1 ARID3B ATF7IP BCKDHB CD320 COCH CTNNA1 CYP1A2 ETAA1 IDH3A IL17RB KLK8 MEST NRSN2 NRTN P2RY2 PLSCR2 SOD2 SPINK2 ZXDB
